Organism: Mus musculus
Source: Enrichr library RNAseq Automatic GEO Signatures Mouse
Set type: genes differentially expressed between conditions of a GEO RNA-seq study

Up-regulated or higher (250):
Mc5r Gprasp2 GM10040 Cryab Il1rn Cyp4v3 Mrtfa Adora2a Gpr68 Kif3c Pkn1 Vnn1 Laptm4a Stxbp4 Dok2 Gm9892 Zfp600 Efhc2 Fmo5 Serping1 Cyyr1 Selenop Tgfbr2 Neurl3 Apcdd1
Rtl5 Tap1 Adgra3 Bpifc Fli1 Rmnd5a Pbxip1 Aff3 Cep68 Il16 Cxcl12 Micall2 Mrip-ps Art4 Cdc42ep2 Iho1 Gm16580 Tor4a Btnl9 Plxnc1 Gpbp1l1 Tmem102 Ctdsp2 Retreg1 Cep97
Treml2 Meis1 Jup Git2 A930004D18Rik Dusp6 Diaph1 Arhgef3 Zfp551 Dvl2 Pik3cg Frmd4b Amer1 Nwd1 Tfpi Cux1 Stat5b Cxxc5 Zfp974 Hspb2 Jakmip1 H2-Ob Gm4724 Oas3 Wbp1l
Cyren Exosc6 Fmnl1 Ccdc158 Sorbs2 Cntd1 Ing1 Adgrl1 Plec Cyria Gbp2 Robo3 Homer3 Ahdc1 Ets1 Bicra Dapk1 Rai1 Psrc1 Cers4 Numa1 Elk3 Tpm2 Cdk19 Ube2h
Serpinh1 Nlrc3 Zfhx3 Afap1l1 Zfp608 Atf7ip Gm3604 Elf1 Ccng2 Eng Nub1 Crtc3 Zyx Lag3 Zer1 Trim14 Arhgap4 Slain1 Sh2d3c Zfp157 Pcdhga12 Pcdhga8 Ccser2 Acsf2 Cul7
Tdg-ps2 Eeig1 Pimreg Bri3 Khnyn Nynrin Stk10 Rps6ka6 Fgd3 Kif23 Nmral1 Mid2 G2e3 Pde4b Rit1 Adgrg1 Gm38247 Gm9800 Crlf3 2900026A02Rik Zfp951 Rpl21-ps8 Islr Gsn Tmod3
Tbc1d10c Ccdc8 Madd Smad3 Myh9 Bach2 Mov10 Il17re Pde5a Crygn Ppm1k Frmd4a Zfp953 Lcp2 Lyz1 Aire Cdkn1b Arhgef18 Cdk5rap2 Gm19426 Zbtb5 Dhrs3 F2rl2 Arhgap6 R3hdm4
Cbfa2t3 Zfp985 Atp13a2 Phc1 Psma8 Tnfsf10 Sema3e Ift80 Arap1 Atp2a3 Clip2 Cenpf Klhl9 Ncoa3 Hdac5 Dapp1 Tes Evi5l Adamtsl5 Unc13d Aspm H2-K2 Tdrd7 Ric3 Plekha2
Prkd2 Gm5931 Stag3 Ikzf2 Lck Dach1 Gm6741 Ccdc39 Slc25a23 Pcnt Clca3a1 Gm14418 Fhdc1 Runx1 Epsti1 Mxd3 Npr2 Rap1gap Ttyh3 Lrrc1 Lmo7 Il21r H2-Q4 Zscan2 Qrfp
Pgr Igfbp5 Megf8 Acot2 Dtx3l Zcwpw1 Zfp987 Arid1b Apc2 Gm6189 Sigirr S100pbp Gng2 Osbpl8 Gse1 Gnb4 Agap2 Prex1 Wdtc1 Gata3 Vezf1 Plekha7 Maml3 Rgs18 Ggt5

Down-regulated or lower (250):
Aen, Ngp, Cited4, Gypa, Rcl1, Epdr1, Hs6st1, Eif2b3, Tshz2, C2cd2l, Nop2, Gm10110, Erfe, Necap2, Xbp1, Mogs, Rhd, Pusl1, Glrx5, Kti12, Abcg4, Tars3, Slc3a2, Hars1, Tmem147,
Gtf2f2, Slc40a1, Ermap, Rpn1, Ctse, Xdh, Camk2a, Orc2, Paqr9, St3gal6, Alas1, Ppm1e, Gm14494, Gm14111, H3c14, Mcrip2, Cldn13, Tmem97, Gatm, Uros, Etnppl, Timm8a1, Pes1, Rpf2, Rabggtb,
Igkv4-50, Celsr3, Mthfd2, Retsat, Ccne1, Gmps, Slc38a5, Pus7, Eif2s2, Rcc1l, Pkhd1l1, Metap2, Klf1, Lmna, Vat1l, Ftsj3, Cs, B4galt6, Kcnj10, Rrm2, Jmjd6, Eif5b, Tbrg4, Cdc6, Mphosph10,
Inhca, Gm12435, Pycr2, Herpud1, Txnl1, Gm10175, Shank1, Tnfaip2, Chac1, Slc16a1, Fpgs, Elane, Prdx3, Tatdn2, Cpox, Ifrd1, Blvrb, Slc19a1, Rexo2, Slc25a38, Klf16, Sh2d4a, Ccdc68, Rgcc, Bid,
Noc4l, Cars1, Eef1a2, Abcb6, Nop58, Itga1, Pgp, Gtf2h1, Elac2, Lcn2, Vdac2, Bdh1, Them6, Gtpbp4, Msrb1, Prtn3, Igsf3, Bysl, Agt, Utp4, Psmd6, Pla2g12a, Smn1, Edem1, Qng1,
Agtr1a, Slc26a1, Slc35g1, Crip2, Nolc1, Sparc, Nufip1, Hsd17b1, Pklr, Hspa9, Bhlha15, S100a9, Hoxa1, Camk2n2, Dnajb11, Msto1, Trgc1, Ptpru, Ctu2, Gnl3, Mak16, Ltf, Kif1a, Nefh, Asns,
Gsr, Gm4459, Jph4, Ciapin1, Gm10273, Nsun2, Noa1, Gpc1, Kel, Psmd12, Cenpv, Gm12537, Atp1b2, Fdps, Ttll12, Mrps18b, Dmkn, Gfap, Cd24a, Sod2, Tmem165, Slc29a1, Cldn15, Zmynd19, Tsr1,
Rcc1, Supv3l1, Atf4, Usp46, Btnl10, Mrgpra2a, Odc1, Dmtn, Gm5944, Hoxc6, Hp, C1qtnf12, Slc11a2, Nmd3, Apol8, Unc13c, Atp1a2, Bbln, Cers6, Macir, HIST1H2AP, Bzw2, Reln, Nars1, Mt1,
Abhd5, Phf10, Yars1, Srm, Gars1, Ca1, Aprt, Anxa2r1, Hacd3, S100a8, Gstm1, Trnt1, Mybl2, Spire1, Sh3tc2, Dnttip2, F13a1, Tpst1, Ms4a3, Hmbs, Tmem248, Mt2, 2310022B05Rik, Pwp1, Rflnb,
Pcsk1n, Trmt61a, C1qbp, Aars1, Ifrd2, Ppan, Camp, E2f4, Minpp1, Lias, Ighv1-39, Hebp1, Ddx39a, Reep6, Clec5a, Polr3d, Chchd10, Sdhd, Add2, Cct8, Cd82, Mthfd1, Farsb, Spta1, Bccip

Gene list: C-Kit Positive Lin-Sca-1 Jak2Vf GSE99485 1
Study: GSE99485
